Snai1 (DataSet_11_133)
Mus musculus, KnockTF

Method: differential expression after knockdown or knockout of a transcription factor or cofactor; direction is not given

Most changed genes, in the source's order (200):
Erdr1x, Serinc3, Tmem87a, Prkag2, Pdrg1, Coxfa4l3, Cmbl, Sema5a, Manbal, Osr2, Samd9l, Akr1b8, Prelp, Atp5f1e, 4833420G17Rik, Insl6, Slc40a1, Reg1, Ccl28, Reg3a, Dynlrb1, Mcm6, Tmem68, Cbr3, Anxa3,
Ahcy, Srp9, Wasf1, Wdr82, Tmie, Paip1, Olfm4, Ythdf1, Lgr5, Adh4, Pycr2, Gstp2, Galnt11, C1qbp, Bola3, Isoc2a, Papss1, Zmat3, Klhdc4, Pdx1, Pnliprp2, Ctsz, Rps25, Trp53inp1, Ccng1,
Chmp4b, Cps1, Dnajc15, Arv1, Gdf15, Lgals3, Cyp2c70, Slc1a3, Naaladl1, Ipo9, Mall, Cox7a1, Nckap1, S100a11, Enoph1, Rps19bp1, Bbox1, Stk4, Cdkn1a, Slc26a6, Guca2b, Rbp2, Eef2, Gchfr, Abhd3,
Wdr6, Fcgrt, Mtdh, Sys1, Trappc2l, Pdk1, Akr1b7, Atf5, Ammecr1l, Muc2, Aqp4, Pigt, Ppp1r14d, Cstf1, Fblim1, Blvrb, Podxl, Dsg2, Gstt2, Lage3, Phf20, Tmem205, Arhgap12, Cdkn2b, Prss32,
Slc5a4b, Emp1, Axin2, Cox7b, S100a1, Id1, Pm20d1, Arg2, Apoa1, Ccdc32, Rae1, Ms4a8a, Atox1, Krt10, Depdc1b, Sec11c, Arih2, Smarcc1, Mrpl27, Stard3nl, Akr1e1, Maged1, Gmps, Sccpdh, Vamp8,
Elof1, Bop1, Papss2, Ube2o, Treh, Rnu6, Rhbdl2, Cideb, Mrpl22, Ifitm3, Zbtb35, Ccdc12, Wtip, Il18, Eif2s3x, Irf2bp1, Efr3a, Bacc1, Ivns1abp, Eno1, Dpep1, Cox19, Apoc3, Slc7a9, Apol7a,
Top1, Pigu, Smpdl3a, Uaca, Crtap, Mrps18c, Exoc4, Ly6a, Anpep, Tbcb, B4galt6, Clps, Kcnk10, Nav1, Pank3, Rela, Ccnd1, Dedd2, Polr2j, Lrrc41, Tspan8, Slc46a1, Mib1, Ywhag, Alpi,
1810009A15Rik, Unc13b, Mocs2, Llgl1, Ephx1, Cck, Kif21a, Vps18, Mafg, Tmem60, Gcg, Hint2, Bckdhb, Ncaph, Banf1, Mrps21, Tcof1, Magohb, Acy1, Gsta3, Sdhd, Ebpl, Cacybp, Ddit4l, Calm3
